CPC004 HEPG2 6H-sirolimus-10.0
Homo sapiens, Enrichr library LINCS L1000 Chem Pert

Set type: genes differentially expressed after treatment with a drug or compound
Resource: https://clue.io/

Up-regulated or higher (56):
- ABCC6 (ATP binding cassette subfamily C member 6)
- ADH5 (alcohol dehydrogenase 5 (class III), chi polypeptide)
- ALDH7A1 (aldehyde dehydrogenase 7 family member A1)
- ALG12 (ALG12 alpha-1,6-mannosyltransferase)
- AMT (aminomethyltransferase)
- AMZ2 (archaelysin family metallopeptidase 2)
- ARHGAP33 (Rho GTPase activating protein 33)
- ASB4 (ankyrin repeat and SOCS box containing 4)
- ATP11B (ATPase phospholipid transporting 11B (putative))
- C5 (complement C5)
- CA4 (carbonic anhydrase 4)
- CAPN1 (calpain 1)
- CAPZA2 (capping actin protein of muscle Z-line subunit alpha 2)
- CCDC144A (coiled-coil domain containing 144A)
- CDHR1 (cadherin related family member 1)
- CLEC7A (C-type lectin domain containing 7A)
- CNTN1 (contactin 1)
- COL19A1 (collagen type XIX alpha 1 chain)
- CROCC (ciliary rootlet coiled-coil, rootletin)
- DICER1 (dicer 1, ribonuclease III)
- DNAI2 (dynein axonemal intermediate chain 2)
- DTL (denticleless E3 ubiquitin protein ligase adapter)
- DUS1L (dihydrouridine synthase 1 like)
- EIF3M (eukaryotic translation initiation factor 3 subunit M)
- EIF5A (eukaryotic translation initiation factor 5A)
- EPN2 (epsin 2)
- ERLIN1 (ER lipid raft associated 1)
- FUBP1 (far upstream element binding protein 1)
- HBB (hemoglobin subunit beta)
- HDAC6 (histone deacetylase 6)
- HNRNPA3 (heterogeneous nuclear ribonucleoprotein A3)
- ITGB6 (integrin subunit beta 6)
- JUN (Jun proto-oncogene, AP-1 transcription factor subunit)
- MELK (maternal embryonic leucine zipper kinase)
- PLS1 (plastin 1)
- PRKAG2 (protein kinase AMP-activated non-catalytic subunit gamma 2)
- PTK2B (protein tyrosine kinase 2 beta)
- RBM15B (RNA binding motif protein 15B)
- RHOV (ras homolog family member V)
- RPA2 (replication protein A2)
- SASH3 (SAM and SH3 domain containing 3)
- SLC5A6 (solute carrier family 5 member 6)
- SMNDC1 (survival motor neuron domain containing 1)
- SYNGR3 (synaptogyrin 3)
- TBC1D31 (TBC1 domain family member 31)
- TM9SF1 (transmembrane 9 superfamily member 1)
- TP53 (tumor protein p53)
- VWA7 (von Willebrand factor A domain containing 7)
- ZNF783 (zinc finger protein 783)
- ZNF787 (zinc finger protein 787)
- ZNF79 (zinc finger protein 79)
- ZNHIT2 (zinc finger HIT-type containing 2)
- ZNHIT3 (zinc finger HIT-type containing 3)
- ZNHIT6 (zinc finger HIT-type containing 6)
- ZWILCH (zwilch kinetochore protein)
- ZWINT (ZW10 interacting kinetochore protein)

Down-regulated or lower (71):
- ABCC5 (ATP binding cassette subfamily C member 5)
- ABCE1 (ATP binding cassette subfamily E member 1)
- ABHD11 (abhydrolase domain containing 11)
- ACAA2 (acetyl-CoA acyltransferase 2)
- ACKR1 (atypical chemokine receptor 1 (Duffy blood group))
- ACSBG1 (acyl-CoA synthetase bubblegum family member 1)
- ADAMTS7 (ADAM metallopeptidase with thrombospondin type 1 motif 7)
- AFF1 (ALF transcription elongation factor 1)
- AGL (amylo-alpha-1,6-glucosidase and 4-alpha-glucanotransferase)
- AP2S1 (adaptor related protein complex 2 subunit sigma 1)
- AQP1 (aquaporin 1 (Colton blood group))
- ASCC3 (activating signal cointegrator 1 complex subunit 3)
- ASS1 (argininosuccinate synthase 1)
- BABAM2 (BRISC and BRCA1 A complex member 2)
- BZW1 (basic leucine zipper and W2 domains 1)
- C6orf62 (chromosome 6 open reading frame 62)
- CCDC33 (coiled-coil domain containing 33)
- CCDC40 (coiled-coil domain 40 molecular ruler complex subunit)
- CCL2 (C-C motif chemokine ligand 2)
- CCNC (cyclin C)
- CDC14B (cell division cycle 14B)
- CDK10 (cyclin dependent kinase 10)
- CDK2AP1 (cyclin dependent kinase 2 associated protein 1)
- CDKN2D (cyclin dependent kinase inhibitor 2D)
- CEP290 (centrosomal protein 290)
- CHML (CHM like Rab escort protein)
- CHN1 (chimerin 1)
- CIZ1 (CDKN1A interacting zinc finger protein 1)
- CLTA (clathrin light chain A)
- CMA1 (chymase 1)
- COL10A1 (collagen type X alpha 1 chain)
- COPE (coat protein complex I subunit epsilon)
- COPZ1 (coat protein complex I subunit zeta 1)
- CPOX (coproporphyrinogen oxidase)
- CPSF7 (cleavage and polyadenylation specific factor 7)
- CSNK1G2 (casein kinase 1 gamma 2)
- CTNNA1 (catenin alpha 1)
- DPT (dermatopontin)
- ECHDC1 (ethylmalonyl-CoA decarboxylase 1)
- EID1 (EP300 interacting inhibitor of differentiation 1)
- FAM53B (family with sequence similarity 53 member B)
- FKBP4 (FKBP prolyl isomerase 4)
- FMO5 (flavin containing dimethylaniline monoxygenase 5)
- FUT9 (fucosyltransferase 9)
- GFAP (glial fibrillary acidic protein)
- GP2 (glycoprotein 2)
- GRK6 (G protein-coupled receptor kinase 6)
- HADHA (hydroxyacyl-CoA dehydrogenase trifunctional multienzyme complex subunit alpha)
- HSPG2 (heparan sulfate proteoglycan 2)
- IFT38 (intraflagellar transport 38)
- IL1R1 (interleukin 1 receptor type 1)
- IMPG1 (interphotoreceptor matrix proteoglycan 1)
- IPO7 (importin 7)
- L1CAM (L1 cell adhesion molecule)
- LAMA2 (laminin subunit alpha 2)
- LAMB4 (laminin subunit beta 4)
- NEDD4L (NEDD4 like E3 ubiquitin protein ligase)
- NIBAN1 (niban apoptosis regulator 1)
- NPAS2 (neuronal PAS domain protein 2)
- NPR2 (natriuretic peptide receptor 2)
- NRP1 (neuropilin 1)
- NRSN2 (neurensin 2)
- OPRM1 (opioid receptor mu 1)
- P2RY2 (purinergic receptor P2Y2)
- PREPL (prolyl endopeptidase like)
- PRKACA (protein kinase cAMP-activated catalytic subunit alpha)
- PRX (periaxin)
- SHC1 (SHC adaptor protein 1)
- SLC26A1 (solute carrier family 26 member 1)
- TMT1A (thiol methyltransferase 1A)
- TOR1A (torsin family 1 member A)
